Perturbed factor: MTA2 (DataSet_03_169)
Species: Homo sapiens
Database: KnockTF
Method: differential expression after knockdown or knockout of a transcription factor or cofactor; direction is not given

Most changed genes, in the source's order (500):
CACNB4, OPRM1, OR51B2, CTNNA3, RPE65, MICAL2, THY1, BTNL3, CYP2B7P, LINC00472, ABCD2, ATP4A, TNFSF10, KLHL15, USP49, ASH1L, GNAT2, KMT2D, GPR55, ERCC6, PIK3CG, SAA1, DENND2A, CASR, ATP8B4,
SERPINB4, LMTK2, BCL11A, TRIM49, CXCL2, DSG2, CNTF, CARF, ADGRB3, SAA2, CD14, ELOVL6, SLC17A2, KRT12, DACH1, PZP, OR4K15, RMND5A, ADAM12, CD86, ZNF571, CNMD, ZNF462, CUBN, NFATC4,
ZFP69B, GBA3, MBL2, MYH1, SLC7A7, GIMAP5, HCLS1, OTOR, SEC24A, TSPYL2, NEU3, LRFN3, ATE1, SPTA1, KLK10, CLEC3A, RCOR1, KLK7, OR4F5, HBEGF, MYBPC1, GPR173, HLA-DRB1, COL13A1, QPCT,
ACVR2B, WNT8B, F12, LIMD1, PDE3A, SLC6A6, REST, FRS2, TNC, PTGIS, SOX1, AHR, MDK, SIRPB1, CDKN1B, RAD50, NKX2-8, CEACAM3, SLCO1C1, FRAS1, GRIK1, PTPRCAP, CHRNG, NOX4, PRG4,
SLC39A2, CCL2, SPARC, TESPA1, PTGER2, CYP27B1, MUSK, CDH4, BRIP1, GJB2, SV2A, SP4, CHN2, GRWD1, PKIB, AHRR, PYGO1, PXDN, RAPH1, OLR1, FGB, TNS1, NANOG, EEA1, HLA-DRB5,
OCLM, KIF5B, SFMBT2, PDGFD, TLR3, HIPK3, F3, PRKAA1, TUBB2A, PAX7, RNGTT, DIO1, TMOD3, IL18RAP, PLGLB2, SPAM1, NAGLU, CCDC69, SOX18, POPDC1, SALL1, ETV1, AKT2, AAK1, F13A1,
ARMCX5, RPP30, FEM1B, TXK, GAPDHS, ZKSCAN8, NR1D2, STEAP1, PBX1, NPY2R, LRRC37A, TIAM2, TULP2, THRAP3, TRPC4, OR3A2, SLC5A5, RAB3D, CRISP2, CDH3, GPR78, FGF2, SECTM1, NXPH2, LMAN1,
GPR87, FABP4, SOS1, PPFIA3, SPRY1, LILRA6, UCHL1, NPIPA1, PRG3, CEACAM1, SPAST, BRDT, SSX3, ADAMTS8, GBX2, CFI, LRP2, PCDHB2, ACTR2, LY6G6D, FOXN1, MAML3, HCG9, POLI, ZNF230,
CACNA1C, PROKR1, BDKRB1, CYP1A1, SCGB2A1, CDH8, PDE10A, GABRB2, HOXD13, TM6SF1, UTS2, FGF18, QPRT, ADGRB1, MYH13, IL23A, ADRB3, POU3F3, DMD, GRAP, ASB2, EMC8, KIAA0513, WNT10B, RIC1,
PROSER1, QSER1, PECAM1, ZNF516, NRCAM, ABLIM1, CYP11A1, EIF5A2, APOBEC2, NPY4R, RREB1, NUDT3, SLC15A1, ICA1, FBXO11, SLC12A3, MYOT, PCDHA8, CABYR, MAP3K19, GPC4, PTGFR, OPN1SW, MFAP3, GNE,
MNDA, GNGT1, LNPEP, SOX14, GBP2, TFAP2C, TNIK, PPP5C, MEFV, BBC3, IRS4, CPE, MAPK14, G0S2, IL6, GABRA5, RND2, H3C4, ACSBG1, ALCAM, PIK3C2B, MYBL1, EFNB3, PAX1, B4GALT1,
SEMA3E, SLC39A10, PDE4D, SMCO4, KLHL24, S100A14, GALNT9, ST8SIA3, TBX15, CLSPN, TIMP4, TRPV2, PUM2, BRD1, SAMSN1, TBX21, ZNF532, ZNF248, ABCA6, FSHR, FGF3, CD74, RPGRIP1, IL7R, C9,
MGAT4A, OR51G2, BNC1, PDE6A, MEF2D, CHRM2, FAT2, DGKE, VAV3, ELK4, CPT1A, ZNF329, LUM, ADCY1, ST8SIA4, MX2, RECQL4, ZBTB7B, JRK, TNNI1, ACTL8, PTPRJ, YWHAG, PCDH17, HERPUD2,
LRTM1, SLC6A2, ODF1, NUDT12, ETV5, NINJ1, ATF7, DMXL2, GREM2, MAST3, ZNRF3, SLC16A7, GOLPH3L, MMP26, PEX5L, FOXN3-AS2, HSD11B2, SLC5A3, MAPK8, PAQR5, GIP, MBNL2, CPB2, NEFL, PPP1R1A,
GNAQ, RASSF8, TRPM3, SLC7A8, ETV7, CDC42EP3, SIRT4, P2RX7, CLXN, GLP2R, ZNF652, CD274, CHST8, YOD1, SUSD2, THOP1, LRRN3, PCDHB7, APOL3, EREG, CBS, NCAM1, LOX, PSG11, SLC33A1,
ALOX12B, RAC2, TRAF3IP3, ISYNA1, DLG4, TTTY9A, ZBTB17, SYTL2, ADORA1, CYP2J2, NRAS, PILRA, ATXN7L1, MTNR1A, FSCN1, CD8B, FMO2, C4BPA, STAB2, PRR11, LECT2, PNPO, MAB21L1, MB, HMGCLL1,
SNTB1, FAM219B, AFF2, GABRG1, PRNP, NMU, NBEA, GNG3, MYH3, CLIC3, RCBTB2, GPX7, ABL2, GFAP, MCTP2, RAG1, PMP22, ZNF334, CD8A, PALD1, ZNF79, PTPRG, CTSH, STRN, PRSS12,
HTR2B, AMHR2, BBOX1, PTPRD, ODAD2, CCDC33, C1orf50, XPO7, SPTBN1, NXF5, DAPK1, TTTY14, CER1, KIAA1328, RAB17, RRAS, CNOT4, FBP1, EPHA5, RBL1, SMPX, TLE6, COL18A1, PTPN22, MDM4,
CLCN5, SLK, OR2M4, PPP4R1L, P2RY1, FXYD4, PAK3, LINC00339, BCORL1, LARS2, C21orf58, C3AR1, PITX2, IPO7, ZNF254, RPS6KA4, ROBO1, HOXC12, CD2AP, IRX3, FUCA1, PPARGC1A, PRDM13, CNNM4, CLDN17,
IFI44L, CDCA3, CRAT, TLL1, ANKRD13C, PREPL, CBR3, EYA4, ELK3, OTX1, TBC1D12, CDH1, ZXDA, EBAG9, STX12, SPON1, EGFR, EMD, CACNA1S, EPC2, STEAP4, MYO7A, MYO5A, PDE2A, TNFRSF10C
